Organism: Homo sapiens
Source: Enrichr library LINCS L1000 Chem Pert Consensus Sigs
Set type: genes differentially expressed after treatment with a drug or compound
Resource: https://maayanlab.cloud/sigcom-lincs/#/Download

Up-regulated or higher (248):
ABCC3, ABCG1, ACD, ACOT7, ACTG2, ADO, AGO3, AHNAK2, AIM2, ALDOA, AMIGO2, AMPD3, ANO1, AOX1, APOD, ARG1, ARHGAP29, ARHGDIB, ASCL1, ATOX1, ATP1A1, ATP6V1D, AZGP1, BACH2, BBOX1,
BBX, BHLHE41, BICD1, BIRC3, BLNK, BTK, C2CD2, C7, CA9, CAV2, CCKBR, CCL19, CCP110, CD22, CD59, CD86, CDH3, CELSR2, CEP70, CHGB, CHI3L2, CHRNA9, CHST2, CILP, CLSTN2,
CLU, CNPY3, COCH, COLEC11, COQ8A, CORO1A, COXFA4L2, CP, CR2, CRISP3, CSTA, CTSH, CX3CR1, CXCL13, CXCL9, CXCR4, CYP2A6, DDIT4, DEFB1, DEGS1, DEPP1, DNM1L, DRC9, EFEMP1, ELAVL1,
ENC1, ENO2, ENPP4, ERBB4, EREG, ETV1, FABP4, FAIM, FBP1, FGL2, FHOD3, FJX1, FOXN3, G0S2, GALE, GAMT, GATM, GFOD1, GPI, GPR18, GPR183, GRB7, HAL, HECA, HERC5,
HILPDA, HLA-DQA1, HLA-DQB1, HOMER2, HOXC10, HOXC6, HPRT1, HSD11B1, IARS2, ID2, IFRD2, IGLL1, IL7R, IPO13, IPO7, IRF8, IRX5, ITGB4, ITM2A, JADE2, JAG2, KCNN4, KHK, KRAS, KRT17,
KRT5, KYNU, LCP1, LGALS2, LIG1, LRIG1, LTF, MACROD1, MAOB, MCAM, MEA1, MGP, MICALL1, MMP9, MNAT1, MRPS2, MRS2, MS4A1, MTF2, NBPF10, NDRG1, NDUFA9, NELFE, NFAT5, NOP53,
NOTCH3, NQO2, NRIP3, NSG1, OSBPL1A, PADI2, PALMD, PAX5, PBX3, PCCB, PCYOX1, PDP1, PECR, PEG3, PER3, PFKP, PGAM1, PIK3R1, PKM, PLAAT3, PLBD1, PLEKHF2, PODXL, PPFIA4, PRKAR2B,
PROM1, PTHLH, RAB14, RABGAP1, RAG1, RALGDS, RASSF4, RBKS, RBL2, RELB, RGS1, RHOH, RNASE6, RPA3, RPS6KA5, RRM1, S100A2, SCUBE2, SELL, SELPLG, SEMA3C, SERPINA3, SERPINA5, SERPINE2, SFRP1,
SGCB, SGMS1, SHC1, SIRT5, SLC29A1, SLC2A1, SLC35A3, SLC37A4, SLC39A14, SLC3A1, SLC5A6, SNCA, SOX10, SPAG4, SPART, SPIN1, SPRED2, SRPX, SSBP2, STAR, STC1, STEAP3, SYNJ2, SYNM, TCEA2,
TCFL5, TF, TIMM22, TMCO6, TMEM45A, TMEM63A, TNFAIP8, TNFSF10, TOX3, TPI1, TRIP6, TSPAN8, TUBA4A, UAP1, UGCG, VWF, WDR43, WDR47, WEE1, ZBTB38, ZEB2, ZFP36L1, ZNF395

Down-regulated or lower (246):
TRIM16, BTG3, DPP8, MFAP4, RAB13, PMP22, DCN, ASS1, GADD45A, GNG11, S100A10, PDLIM1, PLIN2, TPSB2, CPE, GGH, PLK1, MGST2, MOXD1, GDF15, CIT, ARMCX3, ANXA4, ZC3HAV1, SAMD4A,
PLXNC1, PPBP, PRR5, FAM117A, FBLN5, LMO3, NEDD4L, UTP14A, HOXA5, CACNA2D2, FARP1, MID1, FGA, SLC12A7, THBS2, SUV39H1, PBK, PLAT, PIEZO1, DDX3X, ATP6V0C, COMP, MYO5C, CEACAM7, UGDH,
DSP, MMD, HMMR, KIF14, PCP4, HSPA13, PJA1, DDIT3, GRB10, COL6A2, A2M, NARS2, MAGEA3, CXCL8, CNOT4, TARP, SLC7A11, CASP7, CDC20, CCNE1, ECM1, AKR1B10, SPINK1, ITIH5, ROBO1,
SLC30A1, RBPMS, STK10, ELF3, EGFL6, CEACAM5, TCIM, TENT5A, RAPGEF2, DLC1, TM4SF1, SUB1, KRT19, DNAJA3, EYA2, FGB, PDLIM2, FKBP11, RNASE1, ALCAM, GABARAPL2, HOPX, HSPA6, ASPN, CHRDL1,
S100A8, HPGD, DPP4, TMEM204, LRRFIP1, CPA3, NPY, CD52, PSAT1, TIMP3, NRGN, SCEL, CLIC5, FGG, SPON1, CHTOP, APOBEC3B, HSD17B11, CCDC92, FGFBP1, ACSL4, PYCARD, HBB, SH3BGRL3, SPOCK2,
GNA11, POLB, NTS, SPON2, TARBP1, IL1R1, ALDH1A1, TSC22D3, IL33R, OSBPL3, PON2, GNAS, HMG20B, MPHOSPH9, ZFP36L2, CENPE, POSTN, GJA1, IGFBP2, SLC34A2, GCNT3, ADAMTS3, CXCL14, GPC3, FUT1,
MSLN, NEDD9, MXRA5, ASPM, MSX1, CEMIP, DMTF1, ARMCX6, P2RY14, SRGN, BAMBI, GREM1, DAB2, PGD, KPNA2, HYAL1, NCK1, MELK, IL11RA, G6PD, HEY1, SIK1, CLIC4, DNTTIP2, PCNT,
NRIP1, NPTX2, LPAR6, ARPP19, MFAP5, SELENBP1, MAN1A1, TPSAB1, CARMIL1, ALDH3A1, PRPSAP1, KAT6B, FBXL12, PTN, CRYM, RAB4A, RGS2, EDEM1, TXNL4B, GATA2, WSB2, UGT2B28, KCNK1, TBX3, FLRT3,
GPX2, CD99, SERPINB1, USP25, MYO1B, DAPK1, DOCK4, OSBPL10, GULP1, PLEKHM1, FRAT2, ARHGEF3, CHAC1, IFITM3, WIPI1, SFTPD, FBLN1, GRIA2, HMGCS1, TGM3, NUSAP1, MAGEA6, F13A1, PF4, RPS6KA3,
AQP1, PTP4A1, ADD3, PRKACB, FRZB, CREBBP, SLIT2, TIMM9, MRTFB, DRAM1, RPP38, MFSD12, SDCBP, KIF23, TNS3, TAC1, ACSL3, CD200, TRAK2, LUM, CDK19

Set: CFTRinh-172
